CPC002 HA1E 24H-niguldipine-10.0
Homo sapiens, Enrichr library LINCS L1000 Chem Pert

Set type: genes differentially expressed after treatment with a drug or compound
Resource: https://clue.io/

Up-regulated or higher (132):
- ZNHIT1 (zinc finger HIT-type containing 1)
- ALMS1 (ALMS1 centrosome and basal body associated protein)
- BHLHE40 (basic helix-loop-helix family member e40)
- ASB6 (ankyrin repeat and SOCS box containing 6)
- ACOT7 (acyl-CoA thioesterase 7)
- NR0B2 (nuclear receptor subfamily 0 group B member 2)
- KLHL27 (kelch like family member 27)
- KLHL9 (kelch like family member 9)
- DTL (denticleless E3 ubiquitin protein ligase adapter)
- SMC1A (structural maintenance of chromosomes 1A)
- ZNHIT6 (zinc finger HIT-type containing 6)
- GNAT3 (G protein subunit alpha transducin 3)
- PCDHGA11 (protocadherin gamma subfamily A, 11)
- CCDC144A (coiled-coil domain containing 144A)
- EPRS1 (glutamyl-prolyl-tRNA synthetase 1)
- CACNB2 (calcium voltage-gated channel auxiliary subunit beta 2)
- ZPBP (zona pellucida binding protein)
- CDK13 (cyclin dependent kinase 13)
- BATF (basic leucine zipper ATF-like transcription factor)
- ZNHIT3 (zinc finger HIT-type containing 3)
- VIPAS39 (VPS33B interacting protein, apical-basolateral polarity regulator, spe-39 homolog)
- ABHD5 (abhydrolase domain containing 5, lysophosphatidic acid acyltransferase)
- CD320 (CD320 molecule)
- CD58 (CD58 molecule)
- ADH5 (alcohol dehydrogenase 5 (class III), chi polypeptide)
- B4GALNT1 (beta-1,4-N-acetyl-galactosaminyltransferase 1)
- COL1A1 (collagen type I alpha 1 chain)
- GABRP (gamma-aminobutyric acid type A receptor subunit pi)
- ZNRF4 (zinc and ring finger 4)
- ZNF84 (zinc finger protein 84)
- MELK (maternal embryonic leucine zipper kinase)
- CYREN (cell cycle regulator of NHEJ)
- MSH6 (mutS homolog 6)
- DNAJC9 (DnaJ heat shock protein family (Hsp40) member C9)
- ZSCAN18 (zinc finger and SCAN domain containing 18)
- FGFR2 (fibroblast growth factor receptor 2)
- ZYX (zyxin)
- ATXN2L (ataxin 2 like)
- ZSCAN12 (zinc finger and SCAN domain containing 12)
- BCLAF1 (BCL2 associated transcription factor 1)
- ZNF816 (zinc finger protein 816)
- DPT (dermatopontin)
- AVIL (advillin)
- ALX3 (ALX homeobox 3)
- ACTL7A (actin like 7A)
- AKT3 (AKT serine/threonine kinase 3)
- STK10 (serine/threonine kinase 10)
- CA12 (carbonic anhydrase 12)
- GGTLC1 (gamma-glutamyltransferase light chain 1)
- ZNHIT2 (zinc finger HIT-type containing 2)
- CALY (calcyon neuron specific vesicular protein)
- CCL25 (C-C motif chemokine ligand 25)
- ZNF787 (zinc finger protein 787)
- CLASP2 (cytoplasmic linker associated protein 2)
- ADD3 (adducin 3)
- FCGR2A (Fc gamma receptor IIa)
- MAPRE3 (microtubule associated protein RP/EB family member 3)
- MAGOHB (mago homolog B, exon junction complex subunit)
- WSB1 (WD repeat and SOCS box containing 1)
- HDAC6 (histone deacetylase 6)
- SLC39A4 (solute carrier family 39 member 4)
- ZNF93 (zinc finger protein 93)
- FRS2 (fibroblast growth factor receptor substrate 2)
- DGCR8 (DGCR8 microprocessor complex subunit)
- APOOL (apolipoprotein O like)
- CDK4 (cyclin dependent kinase 4)
- PMAIP1 (phorbol-12-myristate-13-acetate-induced protein 1)
- CACNA1D (calcium voltage-gated channel subunit alpha1 D)
- GUCY1B2 (guanylate cyclase 1 soluble subunit beta 2 (pseudogene))
- ASF1B (anti-silencing function 1B histone chaperone)
- TFAP2A (transcription factor AP-2 alpha)
- GALNT3 (polypeptide N-acetylgalactosaminyltransferase 3)
- GNB5 (G protein subunit beta 5)
- ZNF839 (zinc finger protein 839)
- HFE (homeostatic iron regulator)
- ZP2 (zona pellucida glycoprotein 2)
- ALG8 (ALG8 alpha-1,3-glucosyltransferase)
- CA4 (carbonic anhydrase 4)
- ALDH1L1 (aldehyde dehydrogenase 1 family member L1)
- CEP76 (centrosomal protein 76)
- NR0B1 (nuclear receptor subfamily 0 group B member 1)
- ABI2 (abl interactor 2)
- CTF1 (cardiotrophin 1)
- DSG2 (desmoglein 2)
- GGT1 (gamma-glutamyltransferase 1)
- CGGBP1 (CGG triplet repeat binding protein 1)
- ALG12 (ALG12 alpha-1,6-mannosyltransferase)
- CACYBP (calcyclin binding protein)
- POLR1HASP (POLR1H antisense, pseudogene)
- BCAT2 (branched chain amino acid transaminase 2)
- GUCY1B1 (guanylate cyclase 1 soluble subunit beta 1)
- CASP6 (caspase 6)
- CLPX (caseinolytic mitochondrial matrix peptidase chaperone subunit X)
- KAT6B (lysine acetyltransferase 6B)
- CHRDL1 (chordin like 1)
- ZNF813 (zinc finger protein 813)
- ZNF783 (zinc finger protein 783)
- ARIH1 (ariadne RBR E3 ubiquitin protein ligase 1)
- TMEM50A (transmembrane protein 50A)
- AGA (aspartylglucosaminidase)
- NOTCH1 (notch receptor 1)
- ZZEF1 (zinc finger ZZ-type and EF-hand domain containing 1)
- HMOX1 (heme oxygenase 1)
- DYRK2 (dual specificity tyrosine phosphorylation regulated kinase 2)
- ACOX1 (acyl-CoA oxidase 1)
- CDH3 (cadherin 3)
- GYS1 (glycogen synthase 1)
- MACF1 (microtubule actin crosslinking factor 1)
- ITGA2B (integrin subunit alpha 2b)
- ZSCAN2 (zinc finger and SCAN domain containing 2)
- APOE (apolipoprotein E)
- GTPBP8 (GTP binding protein 8)
- PTK2B (protein tyrosine kinase 2 beta)
- PCM1 (pericentriolar material 1)
- PLS1 (plastin 1)
- ZRSR2 (zinc finger CCCH-type, RNA binding motif and serine/arginine rich 2)
- GZMH (granzyme H)
- QPCTL (glutaminyl-peptide cyclotransferase like)
- DNASE1L2 (deoxyribonuclease 1 like 2)
- ELP4 (elongator acetyltransferase complex subunit 4)
- PTPRF (protein tyrosine phosphatase receptor type F)
- RUVBL1 (RuvB like AAA ATPase 1)
- ZNF79 (zinc finger protein 79)
- FUBP1 (far upstream element binding protein 1)
- CRY2 (cryptochrome circadian regulator 2)
- ZNF814 (zinc finger protein 814)
- ZSCAN16 (zinc finger and SCAN domain containing 16)
- BICD1 (BICD cargo adaptor 1)
- NAXD (NAD(P)HX dehydratase)
- CHMP2B (charged multivesicular body protein 2B)
- ARHGAP28 (Rho GTPase activating protein 28)
- CLEC1B (C-type lectin domain family 1 member B)

Down-regulated or lower (81):
C11orf71, MAP2K2, ADAM18, MTMR7, ALG6, AKT1, TSKU, CHML, BTD, DNMT3A, CHD8, NCR1, SLC5A6, LHCGR, CDK10, HBS1L, APOA1, ELOC, CCDC59, ANGPT2, ARID5B, DSN1, STAMBP, C1orf56, PTGDR,
P2RY2, IDH3G, HTT, CPA2, ECEL1, COX7C, XBP1, LAMC3, KCTD5, FAM53B, DNAJC6, UBOX5, CDH6, GORASP2, ISL1, KRT14, CILP, NFATC4, CEP135, SHTN1, CHD7, CCNC, CSNK1G2, APC2, AASS,
P2RY14, COPZ2, CEP57, CDKN2D, NBR1, PTPRC, RGS2, CDC14A, GABBR2, GMFB, INTS9, CHRNA4, NPHP4, PPID, CPA1, RAP1GAP, ME2, NCR3, MEIS3P1, DRAM1, ACAT2, MT1G, IDH3A, CTDSP1, POP4,
RBCK1, ACSS3, CTDP1, BCLAF1, PIGF, CLSTN1
